# Friedreich Ataxia Markers In Lymphoblast Cells GSE5040

Organism: Mus musculus
Source: Enrichr library HDSigDB Mouse 2021
Set type: gene signatures collected for Huntington's disease research
Resource: https://www.hdinhd.org/

Genes (15):
- Rnf157 (ring finger protein 157)
- Fxn (frataxin)
- Fxyd2 (FXYD domain-containing ion transport regulator 2)
- Ighm (immunoglobulin heavy constant mu)
- Farp1 (FERM, ARH/RhoGEF and pleckstrin domain protein 1)
- Slc12a8 (solute carrier family 12 (potassium/chloride transporters), member 8)
- Rbpms (RNA binding protein gene with multiple splicing)
- Col5a1 (collagen, type V, alpha 1)
- Lin7a (lin-7 homolog A, crumbs cell polarity complex component)
- Crym (crystallin, mu)
- Xcl1 (chemokine (C motif) ligand 1)
- Ighg1 (immunoglobulin heavy constant gamma 1 (G1m marker))
- Laptm4b (lysosomal-associated protein transmembrane 4B)
- Igkc (immunoglobulin kappa constant)
- Tnfrsf21 (tumor necrosis factor receptor superfamily, member 21)

Study: GSE5040
